Organism: Homo sapiens
Source: Enrichr library RummaGEO DrugPerturbations 2025
Set type: genes differentially expressed after treatment with a drug or compound
Resource: https://rummageo.com/

Up-regulated or higher (720):
CCNB2, NEMP1, HACE1, TXNL1, SH3D19, PDIA3, DTD1, SLC9A7, NMT2, PKP4, PSENEN, IDI1, ZNF45, H3-3B, CEP295, SLC25A5, PSPH, ATF4, ZNF501, CHAC1, GET4, TRAM2, POC5, FERRY3, NDC80,
ZNF614, MORN3, ARIH1, UFSP2, ZNF43, TERF2IP, DNAJB1, BRCA2, CASP8, EDA, TRIM36, DELE1, CDK5RAP1, ABITRAM, TUFT1, PYCR1, GEMIN8, ZNF23, SERTAD1, IER3, ERCC4, ROCK1, ZNF638, GRN, ZNF700,
COPB1, RCHY1, STC2, PDZD8, MBNL2, GNL1, ZWILCH, OSBPL6, MBD1, IFNGR1, CALCOCO2, MACO1, TNKS2, HSPH1, TRIM23, HMMR, RIOK1, PIK3C2A, NFX1, CTDP1, GFM2, BCL6, ZNF28, PRPF19, PRMT9,
HUS1, NR2E1, RRP12, CSTF2, EPM2AIP1, H1-0, ZRANB1, EIF3J, SPAG9, USP14, EIPR1, CD46, CBR4, STOM, MED8, EPC2, ATF3, ALDH1L2, ALG2, TBCB, WDR45, ZNF273, EFNB2, ZFP69B, MORF4L2,
ARC, PINK1, NCBP1, TUBB3, NT5C2, NPC1, ZNF778, BTG1, RMP24, ZBTB11, CDC6, CTNNBIP1, PNPLA8, VPS54, USP40, DEDD2, STX12, ALKBH8, PCNT, PMP22, ADAT1, MGAM2, PTCD2, GDAP2, FZD6,
EIF1, ATP6V0A1, POLR3C, SAR1B, KATNB1, MTMR14, ZNF622, TMEM209, UBC, HAX1, HERC4, HSPA8, GIN1, DCTN4, REPS2, TMEM18, VPS35, RTTN, MEF2A, DCLRE1A, CLK4, TMEM59, SERINC3, RNF6, POLG2,
DHX40, MTMR1, TFDP2, ZNF85, MOSPD2, SLC35A5, EIF1B, DNAJA1, SEC13, DPF2, CCDC163, STK38, NGLY1, CDK8, FAM76B, UBE2Z, H2AX, OPTN, MLH1, THAP8, NSMCE2, EZH2, FAM53C, PGR, ZBTB10,
MTNAP1, CYLD, CNST, USP21, SCAND3, NUP98, SERPINB9, HSPA5, SBDS, MRPL58, PM20D2, NFKB2, SHTN1, MANF, VDR, NATD1, BRD2, NUS1, ZNF671, PRDX4, TMEM33, TRUB1, FRG1, PRMT3, CDCA8,
SGO2, RNF13, ATP6V0D1, SS18, TXNIP, TIAL1, DAPK3, CELSR3, CCT8, COPE, TPP2, ZNF674, ANKRD27, RAB1A, MRPS6, CKAP2L, RALY, EXOC1, DBR1, FIP1L1, DUSP12, COPG1, MYBL1, USP37, RAB14,
DNAJC1, ZKSCAN2, JUP, MIS18A, ZIK1, RFT1, GPT2, FTL, MVK, EGFL7, ERI2, TIPARP, FAM222A, ENKD1, RNF38, BOD1L1, ATAD2, TMEM67, GORASP2, CLTA, BUD31, LPIN1, MARCHF8, LIN9, GNL2,
GCA, SLC7A11, MXD1, TFE3, PIK3R3, RETSAT, LATS1, COLEC11, RBM10, HMGCS1, CCDC22, TMEM39A, SPCS2, NSRP1, IFRD1, ALG5, STIL, TMF1, SLC38A9, CREBRF, CEP55, UBIAD1, ELP2, SLC7A5, SC5D,
JUND, TMX3, CPE, PGM3, CENPU, COG1, SERINC1, GEMIN5, UBAP2, EIF4EBP1, TRAPPC8, SMIM20, RBM4, EBNA1BP2, ATG4A, SLIT2, TOR1B, TAPT1, PPID, RBM42, WTAP, CASP3, ZNF518A, STOML1, ATG4C,
GPSM2, JUN, ZNF212, CDKN2AIP, HEXB, ARFGEF2, N4BP2L2, SLC30A6, NARS1, LDLR, ANKRD26, SLC6A9, JMY, MAPRE2, SUPT6H, EPCAM, ANXA7, NOAZFP, EXOC8, SMC3, CCSER2, BIN2, FAM8A1, CMTR1, ABCB1,
TXNL4A, UBE2D2, HEXIM1, TNFRSF12A, MMS22L, KIF15, NCOA7, NDUFV3, SPPL2A, GJB7, INPP5F, BRD8, HMOX1, CSGALNACT2, ZNF280C, ARL6IP1, TSTD2, UBXN1, ATP6V1H, MTIF2, NXF1, TMBIM1, GTF2H2C_2, IGBP1, KLF6,
RELB, STAT1, MAT2B, WDR47, DDX19B, RBM39, SELENOI, GPBP1, C6orf62, PSMD12, BORA, HMGCR, CEP104, SLC3A2, GPATCH1, KLHL24, DDIT4, EIF6, HYCC2, MTHFD2, MPZ, MAP1LC3B, FAM13B, CENPQ, SMG9,
SLC7A1, COG6, BRPF3, ICE2, MBTPS2, ZNF184, TXNRD3, FNTA, DNAJC9, SRPRB, WDR11, GPATCH4, PDSS1, SPDL1, HSPA14, ZNF761, SLC36A1, CNIH4, SAAL1, IFT46, CCDC9, AP4E1, PPM1B, SMAD4, TES,
LRRFIP2, DEPDC1, CCDC90B, PCDH10, SLC49A4, ZNF493, ARK2N, ATP6V1C1, MPHOSPH10, ADAMTS1, HDAC5, CEP43, TUBE1, RAP1GAP2, STX5, NDUFB11, ZNF283, INSIG1, PDIA4, UBE2J1, ULBP1, CDK7, RNF113A, CSRNP2, RTN3,
RTN4, SKA1, INIP, PIGA, ZNF91, SNRNP48, ERP44, PREPL, RABGGTB, KIDINS220, TEX2, TIMMDC1, NSFL1C, AGTRAP, RASSF1, URB1, HERPUD1, GTF2B, SERP1, TIGD2, PPP1R15A, CCDC28A, CHAMP1, TAF4B, TCHP,
EFR3A, ATOSA, ZKSCAN5, PERP, ZBTB40, SMPD1, PDE4DIP, ARFGAP2, PDCD7, CDCA5, BAIAP2, RNF139, ZNF24, PPIL1, CNOT4, GOLT1A, FAM234A, PJA1, UBA5, PTPN21, TCP1, SEC11C, RNF40, ZNF200, GARS1,
CHCHD7, SELENOS, DUSP11, HACD2, HEMK2, USP48, DIS3L, SLC35B1, SLC33A1, MELK, SLC1A4, BTN2A1, PHF6, PIGW, CDC34, BCAS2, CRBN, SNX4, ASAH2B, MYDGF, SLC19A1, CLINT1, ABI1, TSC22D1, H2AC6,
ZNF619, IQGAP3, PLRG1, DNAJC3, SEC24C, PTGES2, YKT6, CDK2AP2, BEST1, PDPR, KLHL21, PIGH, RWDD2B, TSC1, PRNP, MCM10, SUCO, CYP51A1, ZNF420, RNASEH2B, DNM2, ZNF566, ZNF568, MTF2, NOA1,
CDC50A, PSMF1, PCSK1N, ZNF780A, ALPK1, FBXW2, CCDC7, ZNF644, SYT12, DNAJB11, PSAT1, NSMCE3, ILRUN, WAPL, TRAPPC10, ADNP2, ECT2, CEP95, DCAF13, MARS1, YARS1, RPN1, RP9, KLHL7, PNRC2,
EFL1, DEPDC1B, UBXN6, MCOLN1, ELOVL4, LSM11, BET1, SEC23B, TTC17, ZNF429, LRRC59, RAB39B, SEZ6L2, DEPP1, B4GALT4, PSMD8, MTO1, SSR1, TRIM4, PAIP2, AKTIP, TLN2, CYB5R1, MEX3C, EIF2S2,
PRPS2, RFX3, OSER1, HBEGF, SELENOK, PSMG1, SNPH, DDIT3, INTS12, CCDC82, POLE3, TRAFD1, LARP4B, H2AC25, MED10, PARP16, SMOX, PLEKHM1, HSPA1L, MFAP3, TMEM216, RPP30, ZNF226, MGME1, CHMP1B,
OGA, KCNN4, MOSPD1, ZNF93, CDKN2B, SENP6, GCLM, HYOU1, CEBPB, GTF3C3, CDADC1, MAPKAPK2, GTF3C5, NFE2L2, KCTD5, TMCO1, SLC9A8, MAPK8, PRIMPOL, CCDC47, DBF4, CMSS1, HEATR5B, GNA13, FBXO3,
OCRL, ATE1, SENP2, PI4K2A, ZNF227, GADD45B, COG3, RHOB, ZNF100, CHIC2, MARCHF5, BUB1, ANKRD13A, EXO1, KPNA4, ZNF585A, LZTFL1, BFSP1, NHERF1, BIRC5, TCF19, SYNJ1, ACAA2, TRIM68, ZNF730,
FTSJ1, ZNF525, QTMAN, KANSL2, CDIPT, ARFGEF1, GRIPAP1, NSUN6, CTR9, IFIH1, CCAR1, FYRD1, SEC63, YPEL3, ALAS1, ZXDC, ZNF888, SLC1A5, HSD17B7, RNMT, MSL2, RIOK3, MYEF2, CKS2, ISCA1,
UBN1, WIPI1, PTTG1IP, DMTF1, CDV3, TRIB3, C18orf54, FA2H, ACTL6A, PLCL1, WASHC2C, PPIL4, DENND2C, CEP15, LCA5L, PDCD4, CDKL5, ERCC1, SERPINI1, DYM, PPP4R3B, CASC3, SASH1, SEC61A1, PROSER1,
NCAPG, ODAD4, PHF20L1, HAUS1, MKRN1, RPP40, SCAF4, ATXN7, ATAD5, MAPK8IP1, RSPH3, MTMR6, HCCS, FAF2, CHORDC1, WDR37, CLASP2, PRDM2, MASTL, MKRN2

Down-regulated or lower (982):
ABCA2, ABCA3, ABR, ACACA, ACADS, ACADVL, ACIN1, ACLY, ACTN1, ADAMTS3, ADAMTS5, ADAR, ADCY6, ADCY8, ADGRA2, ADGRG2, ADGRL1, ADGRL2, AFF2, AFF3, AGAP3, AGO1, AGPAT3, AGPAT5, AGRN,
AIF1L, AK2, AK4, AKT1, AKT2, AKT3, ALDH1A2, ALDH1A3, ALDH3A2, ALKBH5, AMOT, ANKFY1, ANKLE2, ANKRD52, ANP32A, ANXA2, ANXA6, AP2B1, APOBEC3C, AREL1, ARF3, ARHGAP8, ARHGDIG, ARHGEF10, ARHGEF25,
ARHGEF40, ARID1A, ARID3A, ARID3B, ARID5B, ARL2, ARPC3, ARPP19, ARRB2, ARSA, ASIC1, ASPNAT, ATN1, ATP13A2, ATP1A4, ATP5F1B, ATP5MC1, ATP5MC2, ATP5MJ, ATP6V1B2, ATP6V1E1, ATPAF1, ATXN10, B3GLCT, B4GALNT3,
B4GALT2, B4GALT5, B4GAT1, BACE2, BAHCC1, BAMBI, BASP1, BAZ1A, BAZ2A, BCAM, BCKDK, BCL11B, BCL7A, BCOR, BCR, BMP1, BMP2, BMP3, BMP4, BMP7, BMPER, BPNT2, BRI3BP, BTBD2, BTBD6,
C1D, C1QBP, C1QTNF1, C8orf58, CA12, CA2, CABIN1, CACNB3, CADM1, CADPS2, CALCB, CALD1, CAMK1D, CAMKK1, CAMKK2, CAMTA2, CAND1, CAPN1, CAPN2, CAPNS1, CARMIL2, CARS2, CAV1, CAV2, CBX2,
CBX3, CBX5, CBX6, CCAR2, CCDC106, CCDC25, CCDC8, CCDC85B, CCDC85C, CCND1, CD276, CD59, CD63, CD99, CDC42SE1, CDCA7L, CDH11, CDH15, CDH19, CDK16, CDK18, CDK5, CDK6, CELF2, CELSR2,
CENPV, CEP170B, CERK, CFH, CGN, CHD3, CHD4, CHML, CHMP7, CHST11, CHST3, CIPC, CKAP4, CKB, CLUH, CNNM1, CNOT3, CNOT7, CNTN4, COL14A1, COL18A1, COL2A1, COL4A1, COL4A2, COL5A1,
COLEC12, COLGALT2, COMMD4, COPS3, CORIN, CORO1C, COXFA4, CPNE7, CRELD2, CRIM1, CS, CSDE1, CSK, CSNK1E, CSPG5, CTDSP1, CTSB, CUEDC1, CUX1, CUX2, CXCL16, CXXC4, CYB5D1, CYBA, DACT1,
DAPK1, DARS2, DAZAP2, DBN1, DBNDD1, DBNDD2, DCTN6, DDN, DDR1, DDR2, DDTL, DDX17, DDX23, DDX24, DDX3X, DDX41, DDX46, DDX47, DDX54, DEGS1, DENND4B, DENND5B, DGLUCY, DHCR24, DHRS3,
DHX33, DICER1, DIPK1B, DLC1, DLST, DLX1, DLX5, DMTN, DNAJC6, DNAJC8, DNASE1L1, DOCK4, DPYSL2, DPYSL5, DRG2, DSPP, DUSP4, DVL2, DYRK2, EBF2, EDARADD, EEIG2, EFEMP1, EFNB3, EGFR,
EGLN3, EIF3I, EIF4A1, EIF4G1, EIF4G3, EIF5AL1, ELAC2, ELAVL2, ELOVL6, ELP5, EMILIN3, ENC1, ENDOG, ENO2, ENPEP, ENTPD4, ENTREP3, EPAS1, EPB41L3, EPHA4, EPHB4, EPN2, ERBB2, ERC1, ERO1A,
ESRP2, ETF1, ETV1, EVL, EXPH5, EXTL3, FADS2, FAM20C, FAM216A, FASN, FBN2, FBXL19, FBXL7, FDFT1, FGD4, FGF13, FGFR2, FGFR3, FHIP2B, FKBP10, FKBP4, FKBP8, FKBP9, FLII, FLOT1,
FLOT2, FLRT2, FLRT3, FLT1, FLT4, FMN2, FMNL3, FOXA1, FOXB1, FOXD2, FOXM1, FOXRED2, FSTL1, FURIN, FXR2, FXYD6-FXYD2, FZD1, FZD4, FZD7, FZD9, GABARAP, GABRB3, GALNT15, GALNT2, GALP,
GAPDH, GAS6, GATA4, GATAD2A, GATD3, GCN1, GDF11, GEMIN4, GFRA1, GJA5, GLI3, GNAS, GNAZ, GNB1L, GNB3, GNG12, GNG4, GNPDA1, GPR161, GPRC5A, GPX1, GRAMD1A, GRAMD1B, GRAMD4, GRM8,
GSDMB, GSE1, GSTO1, GSTP1, GTF2I, GUCD1, GYS1, HDAC1, HDGF, HDHD5, HECTD1, HECTD4, HIP1, HMGA1, HMGA2, HNRNPA1, HNRNPA2B1, HNRNPA3, HNRNPDL, HOXA1, HOXA10, HOXA11, HOXA13, HOXA3, HOXA4,
HOXA5, HOXA6, HOXB2, HOXB3, HOXB4, HOXB5, HOXB6, HOXB8, HOXB9, HOXC11, HOXC13, HOXC4, HOXC6, HOXC9, HOXD10, HOXD11, HS3ST3B1, HSPB1, HYI, IAH1, ID1, ID2, ID3, IFI16, IFITM1,
IGFBP5, IGSF1, IGSF3, IMPDH1, INF2, INPPL1, INSM1, INTS10, IPO4, IPO8, IQCJ-SCHIP1, IRF2BPL, IRS4, IRX3, ISYNA1, ITGA5, ITGA8, ITGAE, ITPK1, ITPKB, JAG2, JARID2, JCAD, KAT6B, KBTBD11,
KCNH8, KCNJ8, KCTD15, KCTD9, KDM5C, KIAA0930, KIF13B, KIF1C, KIF26A, KIF26B, KIF7, KLHL22, KPNA6, KREMEN1, KRT8, LAMA4, LAMA5, LAMB1, LAMC1, LDHA, LDHB, LEMD3, LGALS3, LGR5, LHFPL2,
LHX4, LIMCH1, LIN28B, LIN7A, LLGL1, LLPH, LNPEP, LOC112694756, LOX, LPCAT1, LPCAT3, LRATD1, LRFN1, LRFN4, LRP2, LRP3, LRP8, LRRC41, LTBP1, LTBP3, LYPD1, LYPD6, LZTS2, MACROD1, MAF,
MAML2, MANEAL, MAP2K4, MAP3K5, MAPK1, MAPK11, MAPK12, MARCKS, MARVELD1, MATK, MAVS, MBOAT2, MBOAT7, MCC, MCRIP2, MDGA1, MDH2, MED11, MED14, MEGF8, MEIS2, MELTF, METAP1, METTL3, MEX3A,
MFHAS1, MGAT4B, MGAT5, MGST1, MIDEAS, MIDN, MIEF2, MINK1, MIPOL1, MLF2, MLLT11, MMP15, MOV10, MPDU1, MPRIP, MRC2, MRI1, MRM3, MRPL20, MRPL42, MRPS21, MSRB3, MTA1, MTCL2, MTHFD1,
MTURN, MTUS1, MXRA7, MYBBP1A, MYD88, MYH10, MYL6, MYL6B, MYO10, MYO18A, MYO1E, MYOM2, NAA38, NAALADL1, NABP2, NACC1, NACC2, NAT14, NBEAL2, NCBP3, NCDN, NCKAP5, NCOA3, NCOR1, NDNF,
NDRG1, NDRG2, NDUFS2, NEBL, NEDD8, NEFL, NEFM, NEO1, NEURL4, NFATC4, NHSL3, NIBAN2, NID1, NID2, NIN, NLGN2, NME4, NNT, NOG, NOTCH2, NOTCH3, NPM3, NPNT, NPTX1, NR2F1,
NR2F2, NRARP, NRCAM, NRDE2, NRP1, NRXN3, NT5DC2, NTN1, NTN4, NUAK1, NUDT3, NUP210, NUP85, NUP88, NXN, NXPH4, NYNRIN, OAF, OBSCN, OBSL1, OLFML2B, OTUB2, OTX2, OXA1L, P3H3,
P3H4, PA2G4, PABPN1, PAFAH1B1, PAPLN, PAPSS2, PAQR8, PARP1, PARP8, PATZ1, PBX2, PCDH7, PCGF2, PCNX1, PCOLCE2, PCSK6, PDE9A, PDLIM2, PDXP, PELP1, PFAS, PFKM, PFKP, PFN1, PFN2,
PGAM4, PGAM5, PGM1, PGP, PHACTR1, PHB2, PHF23, PHKA2, PIEZO1, PIK3R2, PITPNA, PKM, PKN3, PLAT, PLCXD1, PLD5, PLD6, PLEKHA2, PLEKHG2, PLEKHO1, PLXNA2, PLXNC1, PLXND1, PNMA2, PNN,
PNPLA6, PODXL, PODXL2, POLE, POLR1A, POMGNT1, POU3F3, PPIA, PPM1F, PPM1H, PPP1R12C, PPP1R14C, PPP2R2A, PPP6R2, PRAG1, PRDM6, PRDM8, PRDX5, PRKAR1B, PRKCH, PROM1, PROS1, PRPF8, PRR13, PRR14L,
PRSS12, PRXL2A, PSD3, PSMA7, PSMB5, PSMB6, PTCHD1, PTGER2, PTGR3, PTMS, PTPN14, PTPRF, PTPRG, PTPRS, PTPRZ1, PYGL, R3HCC1, RAB13, RAB15, RAB31, RAB34, RAB5B, RABEP1, RABL6, RAN,
RANBP1, RANGRF, RAPGEF5, RARB, RASL10B, RASL11B, RBBP4, RBFOX2, RBM25, REEP2, REEP4, RFLNB, RFTN1, RFX5, RGMA, RGS17, RHBDD3, RHBDL3, RHOBTB2, RHOC, RILPL1, RIN3, RIOX1, RITA1, RNASEK,
RND2, RNF145, RNF157, RNF167, RNF213, RNF217, ROBO1, RORA, RPAIN, RPL11, RPL26, RPL36AL, RPL41, RPL5, RPL6, RPL7L1, RPRM, RPS4X, RPS5, RRP7A, RTL6, RUNX1T1, RXRA, S100A10, S100A9,
S1PR1, SACK1B, SACK1H, SALL2, SAMD1, SAMD11, SAMD5, SAPCD2, SART3, SAT2, SBF1, SCARB1, SCARF2, SCD5, SCIN, SCMH1, SCO1, SDC1, SDC2, SDC3, SEC23A, SELENBP1, SELENOP, SELENOW, SEMA3A,
SEMA3D, SEMA6D, SENP3, SEPTIN11, SEPTIN8, SEPTIN9, SERPINE2, SERTAD4, SETD1B, SGCD, SGPP2, SGSM2, SH3BGRL, SH3PXD2A, SIRPA, SIVA1, SIX1, SIX4, SKAP2, SKIL, SLC12A7, SLC1A1, SLC22A23, SLC25A1, SLC25A10,
SLC25A11, SLC2A4RG, SLC39A1, SLC41A1, SLC6A15, SLC6A8, SLC7A2, SLCO3A1, SLIT3, SLITRK3, SLPI, SLTM, SMAD3, SMAD6, SMAD7, SMAD9, SMARCC2, SMARCD1, SMARCD2, SMIM44, SMOC1, SNN, SNRPD3, SNRPF, SNU13,
SNX27, SOCS2, SORBS3, SORD, SOX11, SOX12, SOX5, SPAG7, SPHK1, SPON1, SPRING1, SPTBN2, SREBF1, STEAP2, STEAP3, STMN3, STON1, STXBP6, SULF2, SULT1A1, SULT4A1, SUPT16H, SYBU, SYMPK, SYNGR1,
SZRD1, TBC1D9B, TBKBP1, TBL1XR1, TC2N, TCF7L1, TDP1, TENM3, TGIF2, THRA, THRB, TICAM1, TIMELESS, TLCD3A, TLE3, TLE5, TMCC3, TMED8, TMEM106C, TMEM107, TMEM120B, TMEM121, TMEM131L, TMEM132A, TMEM132E,
TMEM164, TMEM256, TMSB4X, TMT1A, TMTC1, TNFRSF10A, TNFRSF10B, TNFRSF11A, TNIK, TNRC18, TOE1, TOX3, TPI1, TPM1, TRABD, TRAF3, TRAPPC1, TRERF1, TRHDE, TRIM28, TRIM65, TRIM71, TRIM8, TRIOBP, TRIP10,
TRIP6, TRMT2A, TSC22D3, TSPAN12, TSPO, TSR1, TSSK4, TTC19, TTC28, TTC9, TTLL12, TTYH3, TUB, TUBA1B, TUBB, TUSC3, TWIST2, TXN2, TYRO3, UBA1, UBAP2L, UBASH3B, UBE2E1, UBE2G1, UBE2L3,
UBE2V1, UBL4A, UBTF, UCP2, UNC13A, UNC5B, UNC5D, UQCC1, UQCR10, UQCRC2, UROD, USP24, USP5, VAMP2, VANGL2, VCAN, VDAC1, VTI1B, WBP11, WNT5A, WNT5B, WRAP53, WSB2, WSCD1, XPO7,
XRCC6, XYLT1, YAP1, YWHAE, YWHAZ, YY1, ZBTB18, ZBTB4, ZBTB47, ZBTB7B, ZBTB7C, ZC3H7B, ZDHHC2, ZEB2, ZFHX3, ZIC5, ZMYM3, ZNF141, ZNF251, ZNF354C, ZNF362, ZNF367, ZNF385A, ZNF395, ZNF444,
ZNF503, ZNF532, ZNF536, ZNF608, ZNF629, ZNF704, ZNF8

Gene set: GSE158834 0 V 4 PALMITIC ACID HUMAN
Study: GSE158834
